Organism: Mus musculus (genes given as human orthologs)
Source: Harmonizome dataset RummaGEO Gene Perturbation Signatures
Set type: gene perturbation
Association: gene-gene perturbation associations by differential expression of genes across RNA-seq samples from NCBI GEO
Measurement: gene expression by RNA-seq

Increased expression (924):
SETBP1 DDX50 NATD1 RPL23 BIRC2 GPR18 PARP9 HDAC7 PLCL2 SPECC1 IFNGR1 SPATA6 IMPA2 GPLD1 AIM2 BAIAP3 KIZ DNTTIP1 BROX NIBAN2 FAM168A GNA13 ARRB1 AXL SH3BP5
APPL2 SAMTOR RAB5B FZD7 DUSP22 GTF2I SCAPER PITPNC1 HDIP1 BEND4 GZMH KBTBD11 SYCE2 MALT1 ADIPOR1 PBXIP1 LPIN1 RGS10 FLI1 TTC9C MTNR1B RTRAF SFXN3 KLHDC1 ARHGAP15
TIGIT TESC ZBTB38 TCP11L2 RPL23A RNH1 PRDM1 BIN3 KCNJ8 FAU RGS2 BCL3 PRELID2 CALCOCO1 VPREB3 PAQR7 HAVCR2 NSG2 IL18RAP TOR1A GRB2 PIK3IP1 PKP2 PAPSS1 ARHGAP18
ITGA3 MILR1 C1QTNF12 ZNF395 CTSD P4HA1 RPL3 TPD52 ASDURF PSAP SYTL2 C16orf54 CCRL2 ARHGEF10L LIME1 PYGL SQSTM1 EPSTI1 NEURL3 RNF181 KDM2A CMTM7 VAPB STAC2 CARD6
SUSD1 GTF2E2 PSRC1 CASTOR2 ST8SIA4 ATP2B4 RNF130 MCTP2 RNF114 PRIMPOL SDC4 ENTPD1 TBC1D22A DNAJB1 TSPO AVPI1 C12orf57 DAP TAC4 TRIB2 KLC4 PFDN5 PACSIN1 MYL11 BTG2
CAPG ADORA2A CRBN SNX13 SUSD3 GRAMD2B COMMD8 ZBTB7B RPL11 DDIT4 ITIH5 RETREG2 PTPN22 TRPT1 BEX3 CLIP2 CD274 ZC3H6 UCKL1 NDUFA13 PDK1 TNIP1 PLOD2 C19orf38 STAT5B
TMEM218 TRIM24 HEXB CYB561 CD3D PLCXD1 ABRACL ARHGAP30 ZFP36 SMIM3 SKAP2 SEMA4G WDR26 RPS15A CD28 NPC2 PRDX5 GZF1 RDM1 RUNX2 NDFIP2 UTRN RHOH CHPT1 CCDC90B
NCALD RASGRP4 PIGX RPS23 CLYBL SPP1 ACSS2 SEMA4A HPSE GM2A RRAS C9orf72 GALNT6 TCF25 LGALS8 PLD3 CRYZ DHX57 SMPD1 ZNF394 TSPAN13 SLC37A4 FDX1 PFKFB3 HERPUD2
CNIH2 JUN SMPDL3A RNF166 VPS26C RIGI C22orf15 SH3KBP1 SLC16A3 C19orf12 HVCN1 S1PR4 RCSD1 TUBB JAK1 APLP1 DIXDC1 YPEL5 SDF2 AP3M2 TMEM205 SDF4 PNRC1 ASPRV1 PBX4
NCF1 RPL32 NAXE PCGF5 GUCA1A TNFAIP3 RASGRP1 MZT1 AMZ2 RPS16 ARHGEF11 LTB METTL23 JAK2 SPIDR SH3YL1 GALNT10 CBLB P2RY14 HLTF EIF2AK3 TM6SF1 TRPM4 IKZF2 PGM1
EIF3F CD84 GMFG DGKA PSTPIP1 ZC3H12D FLOT1 TRPC4AP EYA2 CUX1 B4GALT1 MXD4 GYG1 INPP1 KNSTRN CXCR6 SMTNL2 ARHGAP45 HECA P4HA2 PIK3AP1 DDIT3 PKM ARPC3 GBE1
RCHY1 TMX4 TMEM163 KDM7A FAM107B NCF4 UNC13A KDM3A NDUFA6 DPY19L4 DDB2 LAPTM5 GABARAP SRGAP3 TMEM59 PRR5L GATM CUEDC2 GPR108 GSTT1 SERTAD1 TYROBP HAAO ACE FARS2
MAP6 ST3GAL6 IRF2 UHRF2 VCF2 OIT3 MAPK3 OPTN HSPA1A MBOAT2 ASB16 SLA LZTS1 GRINA ITPR3 EEIG1 NOP53 PFKM CSRP2 MAPRE3 SENP7 ADAMTSL5 GLIPR1 SMOX USP3
GPR183 SYT11 MCUB IL7R NANOS1 KANSL1 BMF SHISA2 LRRC32 RAC2 GRP PRKRA PCMTD2 NT5C3A SPAG9 SCCPDH RABAC1 NSA2 RPS25 GPR160 FBXL20 PIK3R1 PEDS1 ZBTB25 PER1
EEF2 ACAP1 PRCP SIPA1L1 TMEM123 AP3S1 ATOSA NOCT NPC1 GLRX CYB5A SERPINF1 ACSBG1 TCF7L2 ANXA2 SH2B1 ALDOA ABCA7 RHOC BHLHE40 ALDH2 B2M AP3B1 STARD10 SCAI
SP4 SLAMF7 ARHGEF9 CD53 SDCBP ZNF622 RBM7 MCOLN2 CMIP ARAP2 STX11 BSG EVL TMEM191C MAP3K1 PCMTD1 ECH1 ABTB1 KLHL25 RPL35A HIP1R CEPT1 SULT2B1 TECPR1 ODAPH
RPL22L1 WLS ANKRD37 ZNF787 DCTN4 ATP6V0D2 SDCBP2 DHX58 SMAP2 PLD4 FXYD5 EMILIN2 SLC22A15 BRDT ELK3 SEPTIN6 MYL4 EIF3H BCL2L11 EXOC4 UVRAG ABLIM1 ZYX QARS1 CHIC2
GSN REXO5 ZDHHC18 PDE3B SEMA4F SKAP1 PLEKHO2 SRP72 MUC2 UBE2B SLC2A1 SNRNP48 TRAPPC6A RPS9 PADI2 CDC50A PLAC8 RPL18A EMP1 EVA1B RAB37 S100A11 INTS12 PLIN2 HDAC6
PLPP2 CIRSR ESPN LAX1 PLIN3 PDE4D RELL1 MXI1 ATG9B SSH1 PRR36 H2AZ2 LSR CLDN10 AHNAK GRIK5 RCN3 FYCO1 CENPA ACOT11 RASSF1 FAM117B VILL UST NDRG1
DGUOK RPS5 SLC66A3 ALDOC CD3G SMURF2 TRIM13 RPL17 SLC25A30 RPSA BNIP3L CCPG1 SPG21 HSD11B1 GMNN HOPX CD38 ENO2 WDR54 AURKAIP1 PSENEN LTB4R RASGEF1A RNF19A ACOT13
RAB9A IRAK2 NEB RPS3 DNAAF4 VEGFA PXYLP1 SUPT3H BASP1 NDUFV3 BNIP3 ATXN7L1 NEMP2 CORO1B PPP1R16B RAB27A EID1 XDH ZDHHC15 NRN1 PGLYRP1 LRCH4 RPL13A APBB1 NOS2
ARF6 RAB33A RIPOR2 PRNP TGFB3 LAMC2 NDRG2 KANSL1L DNAJC1 SLC2A3 COXFA4L3 CD72 GNPTAB SPTY2D1 STX5 CARD19 RPL15 KLC3 LITAF KDM4B DAPK2 NICN1 HLA-DOB CAMK2N1 UBXN6
GNA15 DNAJC5 CDK19 LAMC1 PTP4A2 KLHL28 RHBDD1 TMEM167B PHF21A SEPTIN4 EXOC2 ADM LEMD2 OSBPL3 PPME1 POLD4 NT5E ABHD18 TMEM134 FDFT1 STX4 KLHL24 S100A10 VPS37B RORA
CFAP144 EPHX1 ZNF292 GIMAP1 ASCC1 POLR3GL PPP3CC UNC119 ITM2C PIGQ TTC39C GABBR1 BNIP5 KDM5B BEND5 ACP5 RPS6 RPL24 CHD2 TMPRSS6 PLEKHA2 MED15 FAM162A PARP6 ARIH2
LIMS1 ERRFI1 EGLN1 PTGER2 RNF13 SH3GLB1 GGT7 TIFA KDELR1 UBASH3B MYL7 LPXN ARL4C FGD3 PLEKHB2 MTIF3 RAMP1 DENND11 HELB MYL10 FAM114A1 RPL4 ING2 GZMA CCNG2
AUH CAST LAMA5 GPR15 CYP2S1 ACTR10 AKAP8L JUNB DNAH8 TXNDC16 SLC38A9 ZNF654 REEP1 WBP1 MARCHF7 CAMK4 ARHGEF3 PTPRS CCDC28B CTDSP2 RB1 ARHGEF10 STK17B PPP1R3B PFKP
C21orf91 FTH1 NGLY1 FAM131A SELPLG C12orf75 FBXO32 SLC9A9 ZNF524 MTA3 ID2 TIPARP SLA2 STAT3 HILPDA SLC41A2 NAGA PAIP2 PINK1 BCL6 SELENOP GPR132 PEA15 IRF6 DDAH2
RGS3 RAB2B ZNF18 GDPD5 KRT19 CLCF1 SARAF CCL5 SESN3 TMEM63A SPATA13 MACROH2A1 LRRK1 CHN2 VHL VIM ATG12 PPM1J COX7A2L CAMK2D FSCN1 HDAC11 IGBP1 CDKN2D PNRC2
MAPK8IP3 DENND4A TNFSF10 SASH3 PLXDC2 LANCL1 MACROD1 RDH12 MAP2K7 VLDLR PPP1R3C SLC48A1 C1orf21 CCSER2 RPS7 GAB2 PXMP4 PGGHG SNX18 ABR SFT2D2 CTSW MDP1 SMIM24 FGF11
UPP1 MVD LMTK3 P4HB SLC25A45 SIT1 YPEL3 RPL27A BCAR1 RASA3 ST6GAL1 ZSCAN26 DDX17 EVI2B HLA-DOA PYM1 ADSS1 GDI2 FBXL5 KXD1 LAG3 CXCR4 RPS24 MXD1 LTK
ATF5 USP30 MGST2 CTSB SNX21 TGFBR2 GCNT1 RUNX3 ANO10 RPL13 GNB5 UBL5 UNC119B BST1 ARF5 GRAMD1A ABI1 SPECC1L VGLL4 AKT3 MAU2 RASA4 CREBZF ARSB TUT7
TMEM108 RPL9 CDKN1B HBP1 LBH ITPK1 ARHGEF25 CCDC28A DPF1 FBH1 LTBP3 RPS15 SLC38A6 ZNF260 HCFC2 FCHSD2 HSPA8 INSIG2 BLVRB BIN2 LIMK2 RAPH1 EZH1 DGAT1 RGS1
DLG4 BTG1 RABGGTB AFG3L2 GNGT2 ACSS1 SP3 RALA SLC2A9 MGARP SAMHD1 UBAC2 TUBB4A SAMD3 IER5L HSDL2 KHNYN PRXL2C RTN4RL2 RAB19 ERO1A EIF4B EXOC6 DCPS PELI1
ENTREP3 TRAF1 ITGA7 MRPL48 ZDHHC20 PDE4B TNFRSF18 CARD11 OXR1 ITM2B SAP30 MFSD6 LGALS3 THEMIS PAFAH1B3 PTMS FOSL2 SLC30A9 RPS3A CCR2 TBC1D31 ADGRG1 MLLT3 FUNDC2 RBL2
KREMEN2 BTBD8 ZNF496 OXLD1 ADAM8 ZCWPW1 PDCD1 JAKMIP1 EPCAM WHAMM TMEM71 GOLGA2 ZNF768 RNF125 RPL35 DKKL1 CCNI PTEN PARP16 ACBD6 CAMK2G RHOQ RNF167 CREBRF PBX2
ATG14 TXK UBE2H KLHL6 MPP2 TCEAL9 PRSS16 NKG7 ZNF358 P2RY12 ADGRG5 SRPK2 SCPEP1 FAM114A2 PRR13 GNG2 ITGB3 SLU7 GOSR1 CYTIP VOPP1 BRI3 RAVER2 FGL2 POU6F1
PKP3 TMSB4X VSIR CD68 TUBB6 FOXO1 TPM4 SPIN4 ACADL TJP3 ARL3 NCOA4 MR1 NQO2 PLEKHA6 ITGB7 LGALS1 UFSP2 SYAP1 RGCC PLAAT3 PON3 TNFRSF9 TSC22D3

Set: GSE153341_2_v_3_atf3_mouse
wt 48h strain c57bl/6 spleen cd8 cells timepoint vs batf3.ko 72h strain c57bl/6 spleen cd8 cells batf3 ko timepoint (RummaGEO, )
Study: GSE153341
Link: https://rummageo.com/term-search?q=GSE153341
